Gene set: BB-23-PM31_10uM
Species: Homo sapiens
Database: Harmonizome dataset NIBR DRUG-seq U2OS MoA Box Gene Expression Profiles
Description: Dose=10uM, 4-(1-Methylpiperidin-4-yl)oxy-5-propan-2-yl-6-(spiro[3.5]nonan-7-ylmethylamino)pyrimidine-2-carbonitrile, Cathepsin S Inhibitors targeting CTSS (Novartis, 146680893)
Link: https://pubchem.ncbi.nlm.nih.gov/compound/146680893
Set type: drug perturbation
Association: gene-drug perturbation associations by differential expression of gene following drug perturbation
Measurement: gene expression by RNA-seq

Increased expression (516):
FTH1, FTL, SQSTM1, ITM2C, CTSB, TPT1, MT2A, BEST1, RPL4, HTN1, RPS2, HMOX1, EIF1, CEBPB, SERF2, RPL37, VAT1, EEF1A1, TM4SF1, HTN3, RACK1, CD63, GDF15, NPC2, NDRG1,
VGF, NUPR1, TMSB10, ATF4, RPL9, TRIB3, CTSA, SMIM29, RPL7, HRNR, EGFL7, UPP1, GLRX, SLC20A1, GRINA, VIM, IER3, YBX3, SLC6A8, EIF3L, MMP3, CAMK2N1, RPL26, LY6E, VEGFB,
KIFC3, SFTPA2, GABARAP, SPRR2D, ITGB5, SDC4, COPRS, NOP53, SOD2, AVPI1, RNF145, GNPDA1, ZFP36L1, PHC2, RPS6, LAMA1, CHI3L1, SAT2, MMP1, RPL3, ETV4, NR4A2, PLIN2, WBP2, GPX4,
FOSL1, DHCR24, TARDBP, WDR6, HDAC5, IER2, SLC3A2, RNASEK, CTSD, MAFF, SPINK1, RPL29, DCDC2C, SCD, UBALD2, ZNF114, GRN, RPS3A, SPNS1, NT5DC4, ESM1, SLC2A3, CMTM7, RPL23, HERPUD1,
RPL19, IL18, CD44, RPS4X, SLC25A5, TXNRD1, HPCAL1, RSL24D1, MGAT4B, SPG21, RPL15, DDIT3, STX3, RPS24, B2M, FASN, CCL3, DUSP3, CXCL8, EEF1B2, GMNN, TIMP1, PPP1R15A, ITGA2, TPST1,
SPHK1, PPIB, GULP1, SSR3, RPL13A, MRPS6, LYPLA2, NME2, SH3BGRL3, MMP10, RPL7A, VAC14, RPL6, SLC1A5, PPP1R18, DRC4, PGK1, NHSL2, PI4K2A, MFSD2B, LPIN1, SH2D5, SHC1, ATP6V1G1, MIMS1,
NFKBIA, PEBP1, ATP6V0E1, PXDN, JUND, SARAF, TOM1, SP140, DCBLD2, SLC27A1, SUN3, TNFRSF10B, SLC25A3, FAM241B, TMED10, BAG1, ZNF395, UAP1L1, TOLLIP, ERP29, RGL2, SIGLEC15, RPS8, RELB, KHDRBS3,
CXXC1, MSMO1, NQO1, BEX2, OSTC, COX7A2L, DUSP5, TNIP1, GPNMB, TRIML2, MS4A15, DHCR7, TMBIM6, STARD4, CDK2AP1, SLC25A39, CDPF1, CYP1A1, ARL4C, EEF1G, ATP1A4, OAF, GSTO1, KLHL21, LAMA4,
IFI30, RPL22, PLEKHF1, MGLL, SREBF2, CD22, AHCY, ARFGAP1, TRAF1, EPAS1, ENO2, NMRK1, IL4I1, DDIT4, PEPD, HEBP2, MCTP1, ACD, MAFG, LTAP1, SLC25A6, RRAGD, C1QL2, SPRED2, LRRC37B,
HSF1, KCNH8, MMP9, VTI1B, LDHB, PTP4A2, TMEM158, COX5A, SSR2, ATP5MC2, ARMC10, RAB7A, PFDN5, CACNA2D4, BCL2L1, EIF3F, NPAS2, ITGA3, PLK3, HS1BP3, AUP1, LTBR, BTG1, ERCC1, PPFIBP1,
PTMS, OCIAD2, TMEM219, MT1E, PHLDA1, TFE3, NANOS3, KDM7A, HOOK2, UBXN6, HEXA, PLAU, ARHGEF2, RNPEPL1, PIM3, RTN4, PLEKHM1, KCNAB2, WASHC2A, MRNIP, AIMP2, GPR153, BBC3, CCL20, TXN2,
ATP6AP1, TLE5, GNS, PYURF, ROBO4, SCG5, FLII, EMP1, NFKBIE, CYSTM1, GALE, RGS4, RPL12, PABPC1, ATP6V0B, BIRC3, ETV5, AGO2, PODXL, RNMT, MYC, TMEM147, YPEL3, CCN3, LRRFIP1,
AHCYL1, USF2, TRIB1, PFKFB4, IFNGR2, NCK2, CREBRF, LRP10, FBXO32, PPIF, TTC9B, ORAI2, LURAP1L, RPS13, CLCN7, FGF5, SERPINB8, ESRRA, DEDD2, SLC43A3, LPXN, PTX3, EEF1D, KDSR, KLF6,
SPRY2, MAP1LC3B, PLCD3, AEN, LGALS3, BLOC1S4, RND3, CTDSP2, B3GALT6, HRK, RPLP2, YIPF3, AMIGO2, DDR1, LPCAT1, ATP6V1F, FOXO1, ABHD14B, VEGFC, CD163L1, BTN3A3, AADAC, ITPRIP, POMGNT1, MAX,
CHPF, ZNF316, PSMA5, DPP7, TRIM47, ACSS2, TSKU, RPL5, CPNE7, IRF2BP2, IL1A, ABTB1, IRAK1, ST3GAL6, CNIH1, ALG3, DNMBP, B4GALT2, RHOF, FZD8, ARPC1B, SSBP4, FOSB, C8orf82, GM2A,
TGFA, RGS9BP, PRDX5, PTPRU, SMAGP, B4GALT5, CERS6, SERPINE2, DAZAP2, CUTA, PIP4P1, CLN6, MAP2K3, XBP1, NRBP1, PKD1L2, NIBAN2, TBC1D10C, SEC31A, CAPN1, PABPC4, SOWAHC, NPC1, DAND5, SYS1,
TRIR, RPL31, TOP1MT, IER5L, BNIP3, MOGAT1, FOXM1, FRMD4A, NEURL3, HMGA1, TRAM1, ACACA, NOTCH4, MARVELD1, ISG20, ARHGEF28, ARF4, RBPJ, GOLGA2, MRPL15, G0S2, AGPAT5, LAMB3, BFAR, LINC02762,
NAV3, MBOAT7, TBX3, PHLDA2, FDPS, BHLHE40, MIF4GD, CD9, ANKRD10, MT1H, ANTXR2, SH2B3, EIF3D, MFGE8, A2M, SLC5A3, CDK2AP2, CAV1, ACTN1, EDEM1, ALKBH5, TAFA5, TM4SF19, DBI, RAB29,
ARHGAP1, RPL36AL, MLLT1, FADS2, IL1RAPL1, PPP1R26, RNF10, SPCS1, SLC67A1, NBDY, VEGFA, DMKN, MAPKAPK3, NUTF2, NNMT, NACA, DHRS3, FDFT1, CBLL1, KCNK6, SCARB1, SLAMF7, EGFR, SAV1, EIF3K,
ASPH, DAD1, C11orf68, GNG11, NSMF, CSNK2B, DDX5, SYNJ2, LIMD2, WIPI2, TOMM20, AP5Z1, MRPS22, PCYOX1, MSANTD3, IL24, FURIN, MIMS2, ATP6V1E1, WASF2, PDIA6, MCFD2, MLEC, USP53, SELENOS,
LAMTOR1, CLCN3, ATP6V1C1, SLC38A1, RPS27A, MYCT1, MGAT5, EGR1, ZNF219, CERS4, ARAP1, EIF3M, MAP3K13, MTMR14, EIF4B, CSTB

Decreased expression (645):
DHRS2, EDN2, TPM1, KRT81, KRT17, ACTG1, TAGLN, PDLIM1, JPT1, HSPB1, DTYMK, PDZD2, CENPM, MYL6, NDUFAF8, KRT80, MRPL14, COX8A, GADD45B, CCT7, TUBB4B, TUBB, BIRC5, VPS72, RBP1,
ATOX1, RRM2, GPX1, TFDP1, CCDC167, REXO2, LSM7, PFDN1, CPA4, SIVA1, EIF6, MRPL30, PHPT1, POLR2L, CLU, POLA2, HNRNPAB, C1orf122, CDC20, C1orf198, MRPS11, THY1, SERPINH1, TUFT1, ANAPC11,
XRCC6, CCNI, CALM2, RAB34, FES, UQCC3, FSTL1, MAGED1, BMP4, CXCL14, TRAPPC1, COL1A1, PDXK, TEDC2, LMCD1, RPL18, CRYAB, CNN1, TACC3, FOXS1, AP2M1, HNRNPD, STMN1, RPS28, TBCB,
THOC6, DCXR, CENPX, NAA38, NF2, TK1, SRMS, CRABP2, POLR2F, NUDT16L1, MXD3, UBE2C, TUBA3C, MRPL12, CISD3, POTEF, MRPL41, NCAPH2, SNRPB, TMSB4X, MAB21L4, PDLIM7, PRPF19, TCP11L1, RPS5,
EEF1A2, PLEKHG3, SAFB, WNT11, RRP36, SYNPO, MRPS34, ZNF749, NDUFB10, LAMA5, MCM5, DNAJB2, TUBG1, POP7, MCM3, PLK2, GSDMD, KRT75, OXLD1, NES, CNN2, MINDY4, CCDC80, BOP1, MELK,
SF3B5, TIMM8B, PSMC3, DEF8, URGCP-MRPS24, NDUFA11, METTL26, FTSJ3, COL16A1, RNPS1, COTL1, LAYN, MEA1, CSE1L, PPIE, SNRNP25, DNAJC9, CKB, SUMO2, DCTPP1, AP2S1, ROMO1, NOL12, CLPTM1L, VPS28,
MYEOV, PAFAH1B3, SERPINE1, FUS, PAF1, CDCA3, HAPLN1, GLIPR2, NEDD8, LRPAP1, PRDX1, OAZ1, DDAH2, KRT10, GINS2, PPM1G, BOLA2B, AKIP1, HAX1, TUFM, ACKR3, DYNLL1, ECHS1, DYNLL2, GAMT,
HDGFL2, NENF, PPP4C, INTS11, NELFE, NME3, PTMA, PSRC1, DNAJC5, FIS1, PSMD8, MYL9, SMARCB1, MRPL57, HSD17B10, CIRBP, POLR2J, UQCR11, CBX2, FOXP1, NDUFA7, POLR2E, CD151, ANXA8L1, AP1M2,
PMM1, APLP1, MRPS7, RBM3, EIF4E2, TGFB2, STOML2, EIF3I, PIF1, TUBB2B, POLR3K, TMEM37, A1BG, COMMD4, ASL, NTHL1, TRIM28, SAC3D1, ARF5, TRAP1, HIRIP3, ARSI, NPPB, TIMM13, RPS3,
PAXX, BCAR1, CNPY4, WDR18, LOXL1, CNOT9, RAB15, RNASEH2C, SERPINB6, EIF5AL1, NSUN5, PACSIN3, MFAP2, HSP90AB1, TMEM9, ANAPC15, PARP2, FHOD1, FSTL3, LMNA, C19orf33, ANXA2, PCSK7, CCNE1, UBB,
C1QTNF2, PRC1, TROAP, RBM10, RANGAP1, RPL37A, DGCR6L, CREB3L1, PSMB5, PPDPF, POLR2I, RTF2, EDF1, PSMD2, DHX30, TNNT2, ZCCHC17, SSNA1, CENPF, NUBP2, DNMT1, C5orf46, NT5C3B, TIMM10, UBA1,
NXN, RTCB, ELOB, RUVBL1, MMP24, CAMK1, KIF22, SLC12A7, GPC1, COX7A2, EXOC3, LOXL4, IFT22, TNNT1, ROGDI, TNNI3, DNAJA1, DENR, MYH9, MTG1, ECI1, ACAP1, KIF20A, NDUFS7, NPLOC4,
ABLIM1, HSPBP1, MTCH1, ATP5MC1, SDC1, BMS1, ALDH1B1, SDF2L1, ELAVL1, TBCD, WFS1, SDHAF2, HRCT1, IDH2, DNAJC8, SNRPN, PTRHD1, GPS1, ANAPC5, TOP2A, RPL36, SELENOM, DBNL, ILF2, KIFC1,
KCNJ3, MAPK12, NECTIN2, USP5, UQCC2, CBX1, DDX56, MIEN1, HAUS8, NT5C, MED16, WNT6, TSPO, PCOLCE, WDR1, SRP14, S100A2, CLIC3, FDXR, MKI67, C12orf57, MARCKSL1, SPTB, USP39, LFNG,
SPATA33, CDC42EP3, SELENOW, SUV39H1, LRRN1, DFFA, PSMC5, NDUFV1, EIF3B, NDUFA2, MRPL52, ARHGEF39, JTB, RPS17, SNX17, UNC13D, NUDT2, TUBA4A, PCLO, RPS15, SAP30BP, UQCRC1, SDSL, PDLIM2, NAT14,
PGRMC2, SYNGR1, CDCA2, INTS1, HMOX2, NDUFA13, GTF3C5, C1orf53, TACO1, CHTF18, NUP62, RPLP0, P3H4, PARK7, CDC6, LAS1L, CDKN2C, RPS27, STARD8, NDUFS8, EIF3C, ADRM1, SLC33A2, BCL2L12, FOXO6,
GSTM4, YWHAH, CALR, SNAPC1, CCDC85C, CSDC2, PCLAF, MCRS1, SELENOH, ZNF404, ERI3, HDLBP, TAGLN2, SNRPC, JMJD4, ATRIP, TTF2, CDCA8, SNRPG, TRAIP, KRT8, LYPD1, FASTKD4, TMEM160, CPA5,
TNIP2, ZNF593, UBE2J2, ASPHD2, PSMC3IP, PPP1R13L, RAD9A, TGFBI, PRPF31, MMP23B, PIKFYVE, TENT5B, PPP1CA, WDR46, CHAMP1, PTOV1, RBFOX2, POLD1, NOP56, CCS, E4F1, ZXDB, NHP2, MRPL49, RRP7A,
AKR7A2, RMND5B, CCDC12, E2F1, TRIM58, RABAC1, MN1, HMGB3, SNRNP70, ZNF90, NDUFS2, GPATCH4, SNRPA, TMED1, RPL30, HSPA1A, SDC2, ITGAE, NDUFB7, NDUFA9, ABHD12, RRP1B, SMARCA4, PRKRIP1, ADD1,
PLCXD1, BUD31, PPIL1, TMED4, PSMG3, MCM7, KLHDC4, RUVBL2, SEMA3B, BUB1B, SNU13, PKMYT1, UQCR10, DCPS, CYCS, PSMD3, SPARC, SIL1, CD320, TUBA1B, CCDC85B, MED24, SCO2, RHOB, MICOS10,
CUEDC2, BCAT2, COPS9, CCBE1, EMC9, SMG9, LGALS1, RAB8A, BMP1, FKBP4, SCRN2, BCCIP, BABAM2, PEF1, FOLR2, CGB3, CHCHD2, GOT2, SPTAN1, AJUBA, ADA, BABAM1, CHAC1, MRPL55, CRIP2,
CPNE1, SKA1, RAB11FIP1, CYREN, LSM10, CENPT, EPHB3, APOLD1, PUSL1, NTMT1, RAB26, PLEKHJ1, THAP7, KPTN, MCM6, MXRA8, HJURP, KEAP1, CCDC24, PCBP4, RASSF7, CCDC102A, RPS11, CD81, RBM14-RBM4,
KPNB1, DMAP1, PKIG, PSMB6, MYBL2, KDM1A, CGB8, IGFBP6, MAGED4B, CDCA4, ISG15, POLR1A, DDX24, SOX18, LZTS1, CNN3, SPAG5, TMEM109, AURKA, GP6, NREP, ALOX5, FAM50A, TXNRD2, GAS6,
VARS2, OLFML3, ZNF346, AP4M1, DPP3, VAMP5, HNRNPC, BRD3OS, MOB3B, ELAC2, MRPS25, TUBB2A, NUCKS1, POMT1, MRPL58, TRIP10, MED25, PTGES2, TENM2, DDX41, PMPCA, PFN1, DAG1, RBFA, SUN2,
CAVIN1, HDGF, SNW1, GALNT17, ARL3, CCDC137, C19orf53, CDC42, B4GALT1, RNASEH2A, MRPL20, APOBEC3B, TPI1, TIMM50, ETHE1, MRM2, POMZP3, TNS3, TLN1, RAB7B, LAMTOR2, S100A10, LMNB2, FANCA, GET4,
RING1, TRMU, YIF1B, AK1, EZHIP, CANT1, MCM4, MICALL2, KIF20B, JPT2, DPYSL3, KIF4A, GALK1, CLSPN, LRRC47, ANP32B, POC1A, ANAPC7, PGP, STK25
